Organism: Homo sapiens
Source: Harmonizome dataset LINCS L1000 CMAP Signatures of Differentially Expressed Genes for Small Molecules
Set type: small molecule perturbation
Association: gene-small molecule associations by differential expression of gene following small molecule perturbation
Measurement: gene expression by L1000 assay

Increased expression (32):
- RGS1 (regulator of G protein signaling 1)
- TMT1A (thiol methyltransferase 1A)
- FTH1 (ferritin heavy chain 1)
- MFAP5 (microfibril associated protein 5)
- TSC22D3 (TSC22 domain family member 3)
- TFAP2B (transcription factor AP-2 beta)
- KRT17 (keratin 17)
- NFKBIA (NFKB inhibitor alpha)
- FGG (fibrinogen gamma chain)
- UCHL1 (ubiquitin C-terminal hydrolase L1)
- NINJ1 (ninjurin 1)
- FOLR1 (folate receptor alpha)
- MME (membrane metalloendopeptidase)
- AREG (amphiregulin)
- LTF (lactotransferrin)
- S100A8 (S100 calcium binding protein A8)
- SCPEP1 (serine carboxypeptidase 1)
- CALD1 (caldesmon 1)
- ACSL1 (acyl-CoA synthetase long chain family member 1)
- LOX (lysyl oxidase)
- EGFL6 (EGF like domain multiple 6)
- DSP (desmoplakin)
- TPP1 (tripeptidyl peptidase 1)
- PFKFB3 (6-phosphofructo-2-kinase/fructose-2,6-biphosphatase 3)
- ASS1 (argininosuccinate synthase 1)
- SFRP4 (secreted frizzled related protein 4)
- C3 (complement C3)
- FBLN1 (fibulin 1)
- 1060P11.3
- COL5A1 (collagen type V alpha 1 chain)
- PRKCD (protein kinase C delta)
- COL11A1 (collagen type XI alpha 1 chain)

Decreased expression (56):
ADGRG1, AGPAT5, ALDH1A1, AXL, CANT1, CASP7, CEACAM5, CEP15, CLTB, CST3, CXCL5, DDX10, DHRS2, DOCK4, FABP5, FABP7, FBXO21, GSTA4, HES1, ICAM2, IER3, IFI27, IFI44L, IGFBP3, IGFBP7,
IL13RA2, ISG15, ISOC1, JAG1, LGALS1, LYZ, MACF1, MAP7, MMP7, MRPS2, NFIB, PALLD, PAWR, PDLIM5, PROM1, RAI14, RFC2, RFK, RHOB, SERPINE2, SLC27A2, SLC5A6, SPRY2, TGFBI, TM4SF1,
TMEM158, TSPAN7, TSPAN8, TUBA1A, TUBB2A, UBE2S

Set: BRD-K96809896_-666_A549_24.0_h_10.0_um
